# Blood Sepsis Healthy Controls GSE154918 1

Organism: Homo sapiens
Source: Enrichr library RNAseq Automatic GEO Signatures Human
Set type: genes differentially expressed between conditions of a GEO RNA-seq study

Up-regulated or higher (250):
TAF1, ZNF354C, ATM, IKZF2, ARK2C, RP11-240E2.2, PURA, TNRC6C, ERCC6, FAT4, JMY, CHIC1, DGKE, KIF5C, ZMYND11, NBPF1, ZXDA, SLC4A10, CCSER2, KAT6B, DIP2C, MTUS1, P2RY10, ZBTB40, SLC30A4,
XPO4, KRIT1, TRIM44, NOG, AC092835.2, EPHA4, DYRK2, SNED1, PHLDB2, TASOR2, PIK3R1, TIFAB, KCTD7, SATB1, LMO7, MBLAC2, ALKBH8, ELK4, TRGV1, KLRC4, ADGRD1, ENHO, MED1, ABI2, AXIN2,
HEMK2, SPRED1, ZNF33B, DENND11, RTTN, ALMS1, MYCBP2, ARFGEF2, ZBED6, PFN1P6, ZNF331, DST, DCAF16, TRAJ3, SLC7A6, ACVR2B, TPP2, SHPRH, PLXDC1, CEP126, EPHX2, GOLGA4, RECK, TRAJ5, ZBTB24,
ZNF41, DOCK9, TNRC6A, ZNF154, ARHGAP32, PLCXD2, ACADSB, AKAP11, CEP290, PTPDC1, ASH1L, FAM169A, ZNF320, MRTFB, FITM2, TRAJ23, PLEKHA1, CUX2, ABCB1, MORC4, EDRF1, ZNF236, FBLN2, NRCAM, KLHL3,
ZSCAN29, CPLANE1, UTRN, ZFP90, DIDO1, DSC1, DCAF1, WRN, STARD9, NAPEPLD, KIF3A, CASP8AP2, BIRC6, USP24, PRSS35, ZBTB5, TRAJ4, TRAJ17, ZNF134, ZNF146, DCAF17, AL034550.1, OR2C3, ZNF551, HDAC9,
RNF125, RASGRF2, NUBPL, TCAF1, CRIM1, PHLPP2, MGA, TNIK, ZNF570, KLF12, MDN1, ZSCAN12, WWP1, SOCS7, ZXDB, TCAF1P1, FNBP4, DNM1P47, TXK, CHD6, TRAJ2, KCNA5, LRRN3, ZNF529, DBT,
ICE1, ZBTB25, REV3L, NIPA1, AKAP5, PTCD2, MTR, ZNF623, GNPTAB, TARBP1, FKTN, ZDBF2, ZNF275, DOP1A, ZNF549, ZNF891, NBPF12, TTC3, FAM120C, RRN3, GPR174, HERC1, SLC16A10, ZNF286A, SPON1,
KMT2A, OBSCN, MLLT10, RP11-553L6.3, ZBTB39, ICE2, ZNF621, CH17-472G23.4, ZNF507, NIFKP6, ZNF439, ZKSCAN8, ZNF514, BACH2, PFN1P2, ZNF618, RBFOX2, TSPEAR, ZZZ3, ZNF234, CFAP97, ZC3H12B, CILK1, ELP1, MRPS31P5,
CCR12P, ZFP3, ITPR1, SACS, NUP160, TRAJ19, ADAMTS1, RP11-402J7.2, ANKRD26, AUTS2, DENND4C, SCART1, MEX3C, WWC2, PTGDR, BMS1P1, MYO9A, SPIN3, GCNT4, RP11-1023L17.1, ZNF525, AKT3, WDR27, ZNF566, HP1BP3,
RALGAPA1, SLC39A10, PRDM11, ZNF827, SDR42E1, UTP20, DOCK10, TRAJ1, GPRASP1, FAM135A, TRAJ37, ESYT2, FCGBP, ZNF420, DCHS1, ZNF649, AMOT, GVINP1, AKAP9, LYRM7, ZNF528, PPIP5K1, NPAT, CFAP44, LRATD2

Down-regulated or lower (250):
CDKN2D, ARRB2, TAF10, PSMD4, CHMP2A, PINK1, S1PR4, GAPDH, ATP5F1E, JDP2, PRELID1, DCTN2, IL10RB, FTL, CD63, VIM, BRMS1, TMUB2, EDEM2, ARL8A, COX6B1, TUBA4A, SERPINA1, SCNM1, TRAPPC1,
PRR13, ABHD16A, SNX3, PLP2, NDUFAF3, SELL, PSMB6, LMAN2, WDR13, OSCAR, FUT7, SH3BGRL3, SOCS3, MPST, MEA1, CAPG, COX6A1, DYNLRB1, SERPINB1, TRIR, ATP6V0B, FLOT2, PLBD1, NFE2, PGD,
SLC16A3, AGPAT2, TLR5, PPP4C, PRDX5, MCEMP1, ZNF787, RFXANK, RABAC1, RAB32, CLEC4E, B4GALT5, LIN37, SAT1, SIRT7, COX5B, GNG5, LRPAP1, GSTO1, NDUFB4, H2AZ1, GBA1, AURKAIP1, TWF2, MPP1,
C1orf162, POLR2J, LAPTM4A, TYMP, YIPF1, DHRS7, SQOR, SDF2, RAB24, AIF1, GRINA, UFD1, MYD88, RHOG, H2AC19, BUD31, CKAP4, JPT1, HTATIP2, NCF4, UPP1, MYL12B, STX10, FPR1, LAMTOR1,
GLA, LTB4R, QSOX1, COPE, TCIRG1, IFI30, ERP44, MAP2K2, BST1, ATP5PD, SPI1, MBD2, FCAR, S100A12, KIAA2013, MICAL1, APMAP, ARPC4, ZMAT5, POMP, GABARAP, LRG1, ALPL, PLSCR1, FES,
PSMB4, ELOB, MMP9, VSIR, ATP6V1F, ARPC2, PLIN3, CTSA, FLOT1, COX8A, S100A11, SIGLEC5, KCMF1, FCER1G, BRK1, SHKBP1, TRAPPC3, CST7, SYF2, GMFG, RTF2, SRA1, LMNB1, GPR108, CEBPD,
ANXA3, MIIP, DEDD, LSM10, EMC7, PSENEN, H2BC12, DYNLT1, DAD1, CLU, MRPL28, MSRB1, ARHGDIB, BLOC1S1, RILPL2, ZNHIT1, TYROBP, RNF181, MTX1, SRPK1, GALK1, GNA15, TOM1, S100A6, NDUFS6,
C19orf38, SBNO2, SUMO2, AGTRAP, FCGR1A, MIEN1, SLC66A2, ADM, SEMA4A, CYSTM1, CLTB, ALDOA, ALOX5AP, LILRA5, ZMAT2, BRI3, TMEM120A, ATP6V0E1, NDUFB10, MAPK14, TMEM11, AC010970.2, DCTN3, ATP6V1E1, POR,
RGS19, CLIC1, OAZ1, NDUFB9, PSMB3, CYBA, OS9, S100A8, GRAMD1A, HMGB2, ARPC3, RAB5IF, FKBP5, ZDHHC12, NEDD8, GYG1, TSPO, STXBP2, NLRC4, C11orf98, ILK, USB1, ENO1, UBE2M, TTC1,
UQCR10, CEBPB, HK3, DOK1, ACAA1, SCAND1, MYL12A, EIF1B, NARF, TXN, UBALD2, VPS9D1, GLIPR2, CYBC1, PYCARD, RNASEK, PGLYRP1, ARPC1B, CCND3, SLC2A3, ELOVL1, RNF10, IFITM1, S100A9, TMEM59

Study: GSE154918
